Organism: Mus musculus
Source: Enrichr library Gene Perturbations from GEO
Set type: genes differentially expressed after knockdown, knockout, mutation or overexpression of the named gene
Resource: http://www.ncbi.nlm.nih.gov/geo/

Up-regulated or higher (270):
Eif2b5, Cops6, Gm3724, Pnp, Snrnp25, Rfc2, Emg1, Tmsb10, Dus1l, Pabpc1, Tle4, Twf2, Nop16, Kif5b, Mybbp1a, Nelfa, Adsl, Ddx47, Stmn1, Brk1, Eif3d, Elob, Tomm7, Actg1, Ca2,
Grk6, Rps26, Rpl23a, Ndufv1, Rpl18, Dppa2, Ahcy, Timeless, Gbx2, Rps28, Gsk3a, Ccnd3, Rad21, Tsr1, Supt6, Pgam1, H2-T18, B4galt1, Jarid2, Gps1, Gart, Uqcr10, Dppa5a, Macf1, Ndufs2,
Polr2j, Ywhaq, Ier2, Eef1a1, Ssr2, Pcid2, Ncor1, Srm, Hsp90ab1, Eif3k, Pdk1, Ddx56, Park7, Mta2, Gtf2h1, Rrm1, Coro1c, Ybx3, Rsl24d1, Qars1, Gar1, Cct7, Prpsap1, Lsm7, Psmc2,
Hspa9, Senp3, Zfp42, Dscaml1, Sae1, Hcfc1, Rpl5, Rpl19, Cdc20, Polr2f, Cct3, Dnajc8, Hspe1, Nop10, Rpl13a, Gldc, Mkrn1, Mbd3, Mars1, Zmiz2, Ubc, Nhp2, Utf1, Tcof1, Ctbp2,
Rpl21, Snrpc, Gng3, Kif11, Psma7, Rcc1, Rps6, Cnot1, Eef1akmt1, Mov10, Aass, Stard7, Pfkl, Nt5dc2, Cse1l, Hspa8, H2ac6, Anp32b, Atox1, Aire, Rpl28, Morf4l2, Rbm14, Ppp2r5c, Mcm7,
Trim25, Ppa1, Polr2e, Nucleolin, Sf3a1, Morf4l1, Rplp0, Atp5f1c, Wdr74, Prune1, Aimp1, Vars1, Brca2, Gpi1, Sod1, Fkbp4, Cripto, Rfc5, Bzw2, Rps10, Acly, Rpl3, Ehmt2, Mcm3, Smarcb1,
Rars1, Rpl41, Actl6a, Selenof, Pml, Kif2c, Cox7c, Mrps18b, Kat2a, Snrpd2, Ldha, Adgrl1, Pdhb, Polr2m, Psmd7, Phc1, Rps18-ps6, Upp1, Mrpl18, Hmox1, Atp5f1a, Gpn1, Cdc26, Bcat1, Nomo1,
Emc8, Mrpl24, Eif2b1, Fgf4, Gstp1, Rpl7a, Hk1, Bcat2, Rps3, Nup85, Rpa1, Snrnp40, H19, Bola2, Gm5643, Cs, Pmm1, Nup62, Ndufa9, Tcea1, Pum3, Psmg2, Msh2, Cdk1, Erh,
Hmces, Ubr7, Kdm3a, Ppm1g, Rpl27a, Qrich1, Nsun2, Srrt, Rrs1, Ran, Odc1, Cdk4, Pcbp1, Mcm4, Atp5if1, Mrps12, Rps17, Vps41, Slc3a2, Ubtf, Cct5, Polr2l, Epop, Abcf1, Gfer,
Tubb5, Rpl34, Rpl10, Ifitm3, Rpl36, Mrpl17, Ubap2, Xrcc6, Xpo7, Snx3, Tkt, Mrpl21, Eif1, Ddx39b, Itpk1, Prdx6b, Ipo11, Prpf8, Hprt1, Hdac6, Rps11, Clpp, Nutf2, Eif4a3, Gab1,
Atp5po, Gm15772, Uba2, Gpd2, Fth1, Tmem131, Fpgs, Pak1ip1, Cyc1, Las1l, Psmd13, Pla2g6, Mcm10, Utp20, Eif3l, Phb2, Sec16a, Cdca7, Slc7a7, Mrfap1

Down-regulated or lower (330):
Vmp1, Mcl1, Calm2, Rsl1d1, Sft2d1, Tpm4, Erf, Hsp90aa1, Cbx5, Cox6a1, Mat2a, Psma4, Dbnl, Timm23, Rpsa-ps10, Ago2, Serp1, Mt1, Rps19, Tnpo1, Rps16-ps2, Swi5, Slc2a3, Ndufb5, Smarcc1,
Arhgdia, Rpl37, Cct4, Scd2, Bex4, Rack1, Ndufb8, Snrpe, Rpl27a-ps4, Dstn, Igf2bp1, Snx6, Hdgf, Acta1, H3f3b, U2af1, Gm2889, Clptm1, Abracl, Csnk1a1, Gpn3, Pou5f1, Dhx36, Ppp3r1, Eif3g,
Rps27a, Srsf7, Cd81, Dbi, Gng5, Tmsb4x, Get3, Sp1, Abce1, Sfn, Dynll2, Phldb2, Akirin2, Lsm3, Igfbp2, Anxa1, Emd, Sox11, Wdr1, Calm1, Atp6v0b, Hat1, Rnf5, Tgif1, Mlf2,
Actb, Hmgb1, Tmed9, Ddah2, Cks2, Srp68, Id2, Mt2, Orc6, Meg3, Reep5, Tbca, Tubb3, Dnajc9, Sumo1, Cmtm7, Ube2r2, Eif4a2, Sec61b, Rps15a, Krtcap2, Plp2, Arf5, Ptms, Dnaja1,
Bpnt2, Ccn2, Mfge8, Myadm, Pdcd5, Tpi1, Bsg, Uqcrb, Tagln, Mrpl52, Dhx9, Degs1, Psme3, Calm3, Slc7a5, Atp6v1g1, H2az1, Cdc42, Spp1, Ndufa7, Kpna3, Perp, Atp5pf, Laptm4a, Furin,
Tagln2, Skp1, Pgk1, Csrp1, Tpm1, Rac1, Cox5b, Vps4b, Ppp1r14b, Ddx3x, 2610042L04Rik, Rhoa, Qki, Elovl5, Myl12b, Tubb6, Myef2, Inppl1, Cldn4, Hmga2, Rbm17, Fam98a, Gsto1, Capza1, Hsp90b1,
Mdm2, Kmt5a, Rraga, Actn1, Zfp960, Rbms1, Pcbp2, Tmem234, Tsc22d1, Krt8, Tuba1a, Lrrc58, Bin1, Slc38a4, Gm11847, Cfl1, Psat1, Gapdh, Fkbp8, Rpl7, Lamc2, Tbrg1, Smc2, Ssu72, Gja1,
Ciao1, Emp1, Rps23, Arf1, Tmed7, Dynlt1a, Gnas, Adrm1, Srsf2, Ckb, Arpc2, Nucks1, Ptges3, Prdx1, Acta2, Eif3c, Phlda3, Cd164, Slc2a1, Gm6570, Ctsd, Ccng1, Tle5, Gnai2, Sinhcaf,
Fgfr1, Btg2, Rtn4, Pdgfa, Lsm8, Unc50, Thbs1, Basp1, Ddx5, Esd, Elavl1, Ptp4a1, Vbp1, Smdt1, Bex1, S100a6, Sfmbt2, Prmt1, F3, Gsn, Ube2s, Jup, Ube2g1, Serinc3, Mdk,
Slc35b1, S100a11, Pdia3, Cript, Hnrnpa2b1, Gm11353, Zwint, Pafah1b1, Tuba1b, Azin1, Anxa3, Snhg1, Nras, Cd24a, Rcn2, Rest, Cox7a2, Gm2897, Rhob, Krt19, Alyref, Arf4, Ctnnb1, Mrpl35, Psma2,
Cstb, Plk2, Krt18, Cbfb, Eif1ad4, Actc1, Rbm4b, Ifrd1, Ahcyl1, Hpcal1, Ccnb2, Lgals1, Pkm, Pabpn1, Rbm38, Cnn2, Capns1, Ap3s1, Rab5c, Anxa5, Psma3, Tceal9, Sf3b1, Clk1, Phlda1,
Rell1, Cul3, Cited2, Lbr, Snrpd3, Serpinh1, Psmb7, Bri3, Clic1, Tmem165, Samd4b, H2ax, Itpkb, Surf4, Hnrnph1, Ddit4, Tmem70, Rps2, Bnip3l, Rab6a, Prss23, Kcnk1, Arl6ip1, Arpc3, Uck2,
Pcnp, S100a10, Polr2a, Ociad1, Ftl1-ps2, Anxa2, Rps4x, Dynll1, Zfp281, Igf2, Myh9, Mmp14, Rbpms, Atxn10, Ywhaz, Lmnb1, Arl6ip5, Mtf2, Zfp600, Septin7, Atp5mk, Pfdn6, Ptbp3, Erv4, Igfbp3,
Ahnak, Fscn1, Gtpbp4, Dek, Ctsl

Set: Abca1 Heterozygotic knockout (Abca1+/-) mouse GSE614 sample 1292
Study: GSE614
